DCUN1D2
Homo sapiens, CM4AI KOLF21J CRISPRi Gene Perturbation Atlas, Harmonizome

Up-regulated genes (193):
ACRBP, VSX2, CA7, SLIT1, FRMPD1, SAG, MUC22, SDF2L1, RNASE11, ELL3, XIRP2, RHOXF2, NR1I3, POTEF, MEIKIN, CYB561A3, ASAH2, EHD1, CXCL16, BOD1L2, SPDEF, ELF4, SCRT1, KCNRG, NPIPB8,
FAM131C, CINP, NPY2R, SLC39A12, ASIC3, PDE5A, RNF207, MAK16, SHC2, TP63, EMX2, GOLGA8H, E2F3, TMC8, FNDC8, ITGBL1, CPLX1, GATA2, LRRC66, CDK8, KCNK4, CLEC6A, SBDS, HPGDS, C11orf87,
CALM3, DRP2, PRB1, IRF8, MUC17, MMP9, ADGRD1, SPINK4, EPPIN, TOMM20L, SULT6B1, CT55, SRPX2, TIMP4, CIMAP2, CEP78, C1orf74, PRRX2, PTPN20, FJX1, BRICD5, SLC6A20, GRPEL1, C1orf198, UTS2R,
GGT6, OCM, UQCC5, TMPRSS11F, HMX1, TUBA4B, GOLGA8O, CYP2C18, PCDHA3, PSD2, VSIG10L2, BTNL8, FOXN4, SPATA25, TAF9B, DIRAS2, PTTG2, SPDYE21, NCKAP1L, CIMIP4, TNMD, TMPPE, CHGA, FAM228A, CDRT15L2,
ROPN1B, SLCO2B1, NLRC4, PCDH9, DDX59, C6, NUPR1, JCAD, MAPK11, VPREB3, SIX1, SAA1, WDR64, NAT16, ZC3H12B, ZNF534, GDPD3, CLIC5, PLCH2, PKD1L1, THEM5, GLYATL1B, PALLD, BHLHE40, TBX3,
CAPN9, KCNJ15, ACTR3C, CLCF1, CCDC196, AQP1, BTNL9, KRABD3, CST1, CRYGA, CLDN5, TEKTL1, NPBWR1, ODAD1, HBA1, IL31RA, CDKN2A, H2BW2, CYP2E1, RSAD2, DLG4, PRF1, HLX, TMEM45B, MAGED4,
SLC36A3, PMP2, CEACAM8, TNFRSF13B, NOD2, UFSP1, ZMYM2, FAM43B, NPSR1, ADAP1, F2RL2, ADGRB3, GOLGA6L7, RAP2C, SIGLEC12, KCNS1, WASHC2C, TAS2R19, VWA3B, APOBEC3H, SHOX, RNF113B, GPR37L1, MRPL48, PPIH,
SCRT2, BACH1, CFAP299, PHYHIPL, NT5DC4, RS1, TNNC1, IL37, C11orf42, CFAP74, THBD, SLX1A, RAD51AP2, USP19, LRRC58, C2CD4B, MAP1LC3C, SLC44A5
